# RSV-A2_24Hour-KO_RSV_None_GSE18170

Organism: Homo sapiens
Source: Harmonizome dataset GEO Signatures of Differentially Expressed Genes for Viral Infections
Set type: virus perturbation
Association: gene-virus associations by differential expression of gene following viral infection
Measurement: gene expression by microarray

Increased expression (299):
SNRPD1 IFIT3 IFIT1B GBP4 XAF1 CMPK2 GLOD5 DHX58 RTP4 ISG15 ENO2 IFIH1 FANCA PIGR CACNB4 ISG20 IFI35 USP18 PLEKHA4 UBE2L6 LGALS9B SERPINB4 SFXN2 OAS1 TOR3A
VCAM1 IFIT2 RIGI MITD1 TKTL2 STAT1 TRIM6-TRIM34 PSMB10 IRF9 IFITM3 UBA7 DDX60 FUT9 HLA-E ENPP4 RNF213 DHDH IRGM SAMD9L PSME2 GBP7 SLC25A25 TMEM176B STAT2 TMEM176A
TMEM130 PARP14 IL2RA CCR8 ADAR FTH1 OR10AD1 PARP12 TMEM221 SHISA5 TAPBPL WASHC4 PSMB8 VNN1 LGALS3BP GEN1 EIF2AK2 HSPH1 NMI TRIM5 PMP22 GBP2 PSME1 PPA1 SPRY4
SPACA4 PPP1R15A AIDA TDRD7 TINAGL1 IL18BP TRIM21 SERPINH1 RAD54L IFNB1 CNGB3 XDH PARP10 TRIM56 CP NPC2 ZDHHC11 RAG2 ASCC3 HERC6 IFI44 TRAFD1 VARS1 TAPBP FYRD1
PITPNM2 SPATS2L NNAT RNF114 SLC10A2 SYNPO2L TRIM26 LY6E EDEM2 TLR3 IL1RAPL1 ZNF296 OASL PARP11 POLA2 PYM1 HAP1 TENT4A QSOX1 C4orf17 PCGF5 FBXO39 FMNL2 IFRD1 ERAP1
LPAR1 SP110 TEX47 IRF7 TIMP4 PML RBM43 RNF31 C2 SQSTM1 LSM3 LHFPL1 BUD13 TOR1AIP2 GPR149 ACSL6 MYT1L TACSTD2 TSPAN4 OGFR FOXD3 STK39 ADGRB1 MICB NMRK2
CTDP1 NWD1 ADORA2A KAT2A WARS1 CXCL10 ZBP1 KCNQ3 FSCN1 GAD2 POLE2 CTPS1 PAPSS2 MOV10 DEFB119 STXBP1 TSPO ATP13A5 LYSMD2 KAT2B SRD5A2 SCARB2 NAMPT PARP3 LOC101929327
CSMD1 MYH8 CHMP4B RTN4RL2 IL13RA2 GBP6 STOML1 GPR88 RSAD2 RNF144B HLA-F ATAT1 TNFSF15 RUNX3 KEAP1 OR4D1 HAS3 MLKL PPP1R3G TFCP2 MAJIN TENT5A THPO CFB DAXX
TNIP3 ANKFY1 INTS2 NFKBIA NKX2-6 CDH2 CIAPIN1 DCP2 NKAIN2 FKBP5 TDRKH SURF4 SERPINA5 CCND2 CABLES1 ADAMTS6 SLC1A7 POLE ASB13 PDE2A CCL19 PXK OR7C1 AZI2 GLRA1
CXCL16 ITGA3 OTUD3 CD274 C1R ANKRD1 C10orf90 PCDH10 MARS1 DMRTA2 HAND2 TOR1AIP1 TREX1 PKN3 CXCL17 GBP5 PTGES3 TRAF2 CDKL3 AMOTL2 MELK PSMG4 FKBP14 RHOC MYOCD
RBMS2 PLEKHA7 NNMT PPP1R14D CSF1 IFNK RAB19 CCNO IGSF8 PHYHIPL PDCD11 SMG7 OTX1 PTCH2 SLCO1A2 TRPM1 RAD54B CCBE1 CRELD2 PARP9 TFAP2B SELENOW E2F7 INPP1 ICAM1
TMC4 LAP3 RAB20 HAS1 SLC26A7 SLC39A1 EIF4E3 RNF20 ADAM20 SPRTN HIBADH IPO4 ZNF365 EIF1AX ZC3HAV1 GDNF SIGLEC1 SERPINB9 DDX51 KCNK13 OOEP CHIT1 RALYL PNP

Decreased expression (300):
CDKN1B, TLR4, GSTZ1, PROX2, MTUS1, CRIPTO, LOC81691, SAMD10, GPLD1, MCM3AP, GDPD3, ENOX1, H1-2, BIN3, MSI1, D2HGDH, MMGT1, UNC119B, ESCO1, ADGRE5, SRMS, SLC5A3, CRK, ADAMTSL4, ACER2,
SLC12A6, ARHGEF3, ALX1, GCLM, ACBD5, HFE, H2AC25, NUDT4, KLRB1, MTRFR, SCARA5, UTP14A, ODR4, SQOR, PDXP, TFRC, ABAT, PRPF38B, EIF3M, UBXN2A, NSG1, CTDSPL2, GIMAP1, AKAP13, MSRA,
FRS2, MRPL33, PARD3B, KIF5A, PC, OXA1L, ADGRL3, RPL7, RWDD2A, AMOTL1, H4C15, TAF1, HEPH, CLDN1, LMAN1L, RGS3, ADH5, TSPAN13, NAA11, ACE, TRAK2, STARD6, H4C1, CLVS1, LRRC27,
SLU7, VPS13B, PLEKHG3, C1orf54, TBC1D8, RPS26, ZNF471, CEP19, SORL1, GFOD1, CCDC88A, PHF7, HAGH, PACS1, MLH3, TTC32, H4C11, PRKCH, PA2G4, TOMM7, AXIN2, SDCCAG8, KBTBD4, RPL3, RPL13A,
XK, CRIPT, TPT1, CDC25B, LONRF1, JTB, GABARAP, PHLDA2, MAP1LC3B, RPL6, RPUSD4, KHK, CELF4, ZBTB7A, GNPDA2, IFNGR1, TMEM35B, ETFRF1, MKNK2, SNRPB, TMEM273, ACADSB, XPC, LIMA1, CPD,
GPD1, TBX6, TMEM64, SMC4, ABTB1, MFAP4, CCDC66, NPAS2, CERT1, MAP3K3, HIKESHI, APOE, CCDC28B, PNRC2, FHIP2A, TAF2, SMAD7, H2BC15, GSTM2, TM2D2, YES1, RPL10A, CLMB, POLR2K, RPL7A,
TSPAN7, BLVRB, SLC46A3, SEC14L1, RASGRP2, ORMDL3, NUDT16, CHST3, SH2D1B, NXPE2, POC1B, PPP4R3B, MZT1, JMY, FANCF, EQTN, ADAMTS10, ATP6V1E1, RACK1, KLF3, SYTL2, DCP1B, RNF166, RMND1, ATP2A3,
NRARP, PTH2R, FNDC10, TLK1, RNF144A, TPP2, ASH1L, HEY1, INPP5E, H2BC12, GAL, H2BC1, ZNF641, SPECC1, SNX13, CHD9, EMC2, THSD1, KMT5C, IL6R, MIPEP, ALDOA, HIPK2, CLN5, ACER1,
VGLL4, RHOV, LIPT2, SMURF2, H2BC11, SLC16A13, NDUFS8, XPR1, MFSD1, TCEA2, FOXH1, ABRAXAS2, PNRC1, H2BC7, ANKRD44, CARS2, PIK3CB, CEP97, ATP13A3, SORCS1, CACNG5, CIRSR, CLK1, RPL15, DGKA,
RPL10, HSCB, CCL25, EIF4EBP2, ZNF438, TAF8, NPY5R, CMIP, FGFR1OP2, CSTL1, PIN1, SRI, ZNF780B, NDEL1, FMO5, BMX, THAP2, ST3GAL6, RNF216, ADCYAP1, DHX38, ASPA, RPL18A, ACSS2, GLRX2,
OSBPL11, RSF1, ZNF319, ACACA, OSGIN1, CUEDC2, KCNE5, SLC22A5, MRPL36, BRPF3, SPATA9, RPL28, MTRF1L, CEP128, KIF2A, RUFY2, BMPR2, TMEM71, ECSCR, ZBTB3, PDHB, BSCL2, TMEM220, IDE, E2F4,
APEX2, SOD1, TMEM50B, ST3GAL3, STK4, RPS7, USF2, RBSN, ZNF646, LRIF1, FAM151B, UBE2H, CCPG1, CELF5, PRKDC, DGAT1, CYREN, IMP3, ANKZF1, MRPS21, KSR2, MTG1, CDADC1, AHDC1, ENTPD1

Study: GSE18170
Link: http://www.ncbi.nlm.nih.gov/geo/query/acc.cgi?acc=GSE18170
